Experiment: PGR KO MOUSE GSE39920 CREEDSID GENE 3077 DOWN
Species: Mus musculus (genes given as human orthologs)
Database: ChEA3 benchmark signatures
Content: genes that go down after a single transcription factor is knocked out, knocked down or overexpressed (GEO study)

Genes (254):
DDX5, FASN, CD74, AHNAK, TMSB4X, POSTN, SPTSSA, ELOVL5, ETNK1, AOC3, RPL37, CHPT1, NDFIP1, CLCA3P, RAB10, RPL10, PENK, CYB5R3, UBE2R2, KIF5B, CFHR1, PAM, NEDD4, PSMC6, MTPN,
SYPL1, LIMS1, RPL23A, NEK7, CALM1, LTF, H3C11, FSTL1, ACTB, CDO1, ATP6V0C, H3-3B, GPX3, PISD, RBP4, TCF4, ADCK1, RBFOX2, MMUT, HOXA10, IGFBP3, PLXNA3, RPS4X, PTPN1, CLDN4,
CTSS, COX6A1, PPP1CB, H2AZ1, CALB1, PUM2, NUDT4, NSMCE4A, NPTN, MAT2A, CSDE1, H3-3A, RPL7, KLF9, PTP4A1, NAB1, RPS6, FABP5, TCEAL9, LPL, GALM, DES, SERPING1, MYADM, SPP1,
TMX1, RAMP1, GATA2, RETN, ZBTB16, ATP1B3, TPT1, YWHAB, MYH11, PDZK1IP1, LMO4, ACTG2, LAMP1, ACTG1, PPP3R1, AQP2, DCN, INMT, NPM1, B2M, ATF4, GSN, THRSP, MT1A, SDC4,
CLTC, ZFP36L1, LRRC58, CAV1, GDPD3, TOMM7, LAMP2, H2AC21, PMP22, ID2, RSL24D1, KLF10, EIF1B, PCBP2, ANXA1, GORASP2, PLPP3, SLC25A4, PTMA, SFR1, PTP4A3, SRSF5, CNN3, FOXH1, PKDCC,
RPL37A, LTBP4, SULT1D1P, RAB18, GSTO1, SMAD4, GNAI2, ZFAND5, BEX4, EEF1A1, RPS23, HSPA5, GTPBP4, HOPX, HIF1A, AP4S1, GNB1, TPM1, PRKAR1A, TGFBI, ATP2A2, PCGF2, HNRNPLL, RPS24, DBI,
SERINC3, ACTC1, ANXA2, ADIPOQ, TIMP3, FTH1, CALM2, SORBS1, NARS1, ACLY, SMIM7, TAGLN, HOXA11, CLIC4, CFH, GNAS, RASD1, ITPK1, CST3, SEPTIN7, RABAC1, ARL1, LDHA, H19, MSN,
EIF1, XBP1, HDC, ATP1A1, LEP, ILK, MMP12, PNPLA2, TFCP2L1, HP, DNAAF10, HMGB1, GNB2, MARCHF6, CAVIN3, PLET1, TMED7, PLA2G12A, MT2A, RBBP4, CHD4, ATRAID, SURF4, LRP2, SFRP2,
SPARC, CLDN3, GSTM3, ID4, AARD, RPL5, COMT, CDK2AP1, FKBP5, CD14, RALGPS2, SLC25A11, ZCRB1, IER3, PSMA3, SOX17, ATP6V1G1, ALCAM, KCNJ8, CTSD, LONP2, TUBB6, SERP1, COL1A1, NDRG2,
HNRNPH1, PTGES3, HSP90B1, MTARC2, MSX1, ACTN1, BLM, FKBP1A, CDKN1C, PTP4A2, PLA2G10, YBX3, SPTBN1, RGS2, SEC23B, MSL1, GAS1, WFDC2, CD9, H1-0, CS, DDX3X, CDC42, CTSL, APOE,
RPL21, SNX4, SPARCL1, MGP
